Silenced gene: TMEM54
Species: Homo sapiens
Database: CM4AI KOLF21J CRISPRi Gene Perturbation Atlas, Harmonizome

Up-regulated genes (213):
PGC, DNASE2B, GJA3, PCDHGA12, ZNF850, PTGS1, C8orf74, GRAMD4, ZNF726, RFPL3, PKDREJ, GPRC5A, BSPRY, TLK1, ELP5, NAAA, ACER1, F2, RANBP3L, KCNA2, IGFBP1, OR51E1, LILRA6, RNF141, ALOX15,
CST1, RNASEH2C, JAML, BPIFB1, CXCL13, PRSS55, CPLX4, TRIM15, PRG2, ZMPSTE24, ATMIN, FARSA, MRPL45, PIAS3, NOP53, POPDC2, MS4A12, CACNA1G, TACR2, TRMT61A, TXNRD3, DRC5, DDC, GAD2, ZNF471,
BOLL, CEL, CST4, HRCT1, SLC26A9, CCN3, KDELR2, TNFSF18, MCEMP1, LOC107986837, NPTN, GPR173, CD177, TMEM31, FAM3D, GRIK4, TMC3, ANGPTL5, GCM1, DAD1, IFIT1B, ANGPTL8, F2RL2, IL19, ZAN,
TAS2R43, CFD, SST, MYL3, TMPPE, DPYD, SCIN, LRRC45, AOC1, UTS2R, CHRNA10, PCDHA3, PUF60, DIO1, TPTE, F2RL3, ZNF610, PTGDR, TSSK4, CFHR3, JAM2, PRR23A, AKR1B15, LY86, SLC30A4,
MYO19, SSTR1, PRNP, OXT, SNX31, PATE1, SIRPB2, LOC102724877, ANKRD55, H3C13, TMPRSS3, PPDPFL, CIDEA, TNFAIP8, SIX6, CCER2, OR5B3, RERGL, NT5DC4, MISP, ZNF324B, AWAT1, SPATA4, GALNT18, GARIN6,
SQOR, CPHXL2, COL6A5, ELOVL3, THRSP, C3orf85, ANKRD62, MAGED4, GAST, MTERF2, GBP2, SH2D4B, ASB5, ALOX12B, RBBP8NL, OR2B11, RTL9, CCNG1, LY96, TRIM67, HBZ, LOC124903372, CCDC13, DAGLA, SPMIP3,
CCNA1, CRYBA1, TAS1R2, AGTR1, SCGB3A1, NKX2-6, CAMP, ALG10B, NRDE2, NXPE1, NAPSA, ANKRD22, MCHR2, ZNF19, FAM81B, TEX19, PCDHA7, NPR3, RAMACL, LDLRAD1, IL33, KLF1, SKOR1, TAF9B, RPRM,
MGP, RPL3L, CNTROB, MCAT, CD68, MMP12, TAT, GJD2, NRROS, USH1G, ARAP1, CXCL2, OR2AT4, CDH5, DNMT3L, CFAP107, WNT4, ENTPD2, SMYD1, CRLF1, HKDC1, EXOC1L, CEBPE, CPB1, NPIPA3,
UBE2E1, ABCC11, ITGB7, NRN1, TRPM5, SPACA3, OR9H1, PPP1R27, GSTO1, ABCC12, H1-6, CENPV, H2BW1
